Three-Dimensional Mimic Stratification Rod GSE86790 1
Mus musculus, Enrichr library RNAseq Automatic GEO Signatures Mouse

Study: GSE86790
Set type: genes differentially expressed between conditions of a GEO RNA-seq study

Up-regulated or higher (250):
Abcc8, Abtb2, Ace, Acot6, Adam11, Adamts12, Aldh1b1, Aldh2, Ampd3, Ankrd50, App, Arhgap23, Arhgdia, Arhgef17, Arhgef4, Arpc1b, Arrb1, Atp5f1e, Azin2, Bag2, Bag3, Baiap3, Bcam, Bmp2, Bst2,
Ca11, Ca14, Capn5, Card10, Cbarp, Ccdc106, Cd151, Cd82, Cdc42ep2, Cdh22, Cers1, Cers6, Cmip, Cmtm8, Cnnm1, Cntnap1, Col26a1, Col4a2, Cops9, Copz2, Coq5, Cotl1, Cxcl14, Cyb5r3, Cyba,
Dbp, Dcxr, Ddr1, Dgat2, Disc1, Dlk1, Doc2a, Dusp10, Dusp3, Dynlt1b, Ecel1, Eef2k, Efs, Eml2, Ephb3, Epn3, Erdr1x, Ets2, Fam131a, Fhl1, Fhl3, Fibcd1, Fscn1, Ftl1, Gabbr2,
Gatd3a, Gipr, Glul, Gm10171, Gm11953, Gm12751, Gm13408, Gm13456, Gm21742, Gm21748, GM21860, Gm2974, Gm2a, Gm7334, Gm9794, Gm9830, Gnai2, Gnas, Gng7, Gpr153, Gpx1, Grid1, Gys1, Hcn3, Hdac11,
Hid1, Hpcal1, Hs3st1, Hspa2, Dap, Idh2, Igfbp2, Igsf9b, Irak2, Irs4, Irx6, Isoc2b, Itgb4, Itgb5, Jup, Kcnj11, Kcnma1, Kcnq4, Klf15, Lama5, Ldb2, Ldlrap1, Lhx5, Llph-ps2, Lrfn3,
Lrp1, Lrrc4b, Lrrn2, Ltbp3, Maged2, Marcksl1, Mdfi, Meox1, Mgat4b, Micall1, Mid1, Mmp24, Mpp2, Mpst, Psap, Mxra8, Nbdy, Ndn, Ndrg2, Nherf2, Ninj1, Notch2, Npc2, Cnp, Nptxr,
Nrcam, Nrxn2, Nxph3, Nyap1, Osbpl10, Otud7a, P4ha2, Pam, Papss1, Pcdh1, Pcdhb4, Pcx, Ggt1, Phyhip, Plin3, Plod1, Pnpo, Ppfia4, Ppid, Ppp1r9b, Ppp2r1a, Prdm16, Psmb1, Ptprf, Ptprm,
Pxmp4, Pygl, Qdpr, Rasd2, Rassf7, Rcn1, Rcn3, Rcsd1, Rhbdf1, Rpl10-ps3, Rpl13, Rpl15, Rpl38, Rps16-ps2, Rps26, Rps6ka4, S100a1, Sack1g, Scarf2, Sdk2, Selenom, Serpinh1, Sh3bgrl3, Sh3bp1, Sh3pxd2a,
Shisa5, Sik1, Slc13a5, Slc22a17, Slc35f3, Slc45a3, Slc6a13, Smoc1, Smox, Snrpn, Spock2, Spon1, Ssc5d, Stat5b, Stat6, Stra6, Susd4, Syt13, Tagap, Tap1, Tap2, Tbc1d9b, Tdrp, Tgfa, Tgm2,
Thnsl2, Thra, Tjp3, Tkt, Tmem121, Tmem37, Tmsb10, Tnfrsf1a, Tnrc18, Tppp, Trhde, Tsc22d4, Tspyl3, Tubb2b, Ucp2, Uqcc2, Uty, Vgll4, Vim, Vkorc1, Vwa1, Wasf2, Wfdc2, Xpnpep1, Zfp467

Down-regulated or lower (250):
3110001I22RIK, A3galt2, AC182748.2, Adam1a, Adipor2, Ago3, Akr1e1, Amt, Anapc4, Ankhd1, Ankrd23, Arrdc3, Asxl2, AW549877, BC005537, BC022960, Bclaf1, Braf, Brcc3, Brd10, Brd8dc, Btaf1, Caap1, Ccar1, Ccdc14,
Ccdc22, Ccnb2-ps, Ccnl1, Ccnyl1, Ccp110, Cdk12, Cenatac, Cep126, Cep68, Cep89, Clk1, Cnot11, Cnot6, Cpsf7, Creb1, Crnkl1, Cspp1, Cul5, Cwf19l1, Cyb5r2, Dars2, Dcaf10, Dclre1c, Ddi2, Ddx1,
Dennd6a, Dgcr8, Dhx29, Dnajc1, Donson, Dusp11, Duxbl1, Eif4e1b, Eif5b, Elk4, Emsy, Epc1, Eya3, Fam133b, Fam227a, Fbxl22, Fem1c, Fmr1, Gabpb2, Gfm2, Glb1l, Glt8d2, Gm10600, Gm12106, Gm13301,
Gm14308, Gm14416, Gm15446, Gm16867, Gm21244, Gm28661, Gm42878, Gm45105, Gm5466, Gmeb2, Gspt1, Hars2, Hexd, Hmgn2, Hps5, Hspa14, Ift88, Ino80, Ino80d, Ints6, Ipo8, Jade3, Kdm6a, Kiz, Kpna2,
Lemd3, Lrch3, Lrrc39, Lrrfip2, Luc7l2, Mapk9, Metap1d, Mettl3, Mier1, Mlh1, Mllt10, Mns1, Mpp7, Ms4a1, Msh3, Msl2, mt-Nd3, Mta2, Mtdh, Mterf3, Mtif2, Mtmr4, Mysm1, Myt1, N4bp2,
Nae1, Nap1l1, Nemf, Nfatc2ip, Nif3l1, Nin, Noc3l, Nr2c2, Nxf1, Odf2l, Ofd1, Oga, Otud5, Oxct1, Padi3, Pan3, Pgrmc2, Pigm, Pikfyve, Plxna2, Pms1, Poc1b, Pogz, Pot1b, Ppp2r5a,
Ppp2r5e, Prg4, Prkd1, Prmt9, Prox2, Prpf39, Prpf4b, Psmb11, Pyroxd1, Qser1, Ralgapb, Ranbp10, Rbak, Rbm4b, Rbm6, Rc3h1, Rinl, Rnf150, Rorb, RP23-253I14.4, Rpgr, Rps6kb1, Rsrc2, Rwdd2b, Sbno1,
Scaf8, Scg5, Senp2, Sfmbt1, Sft2d1, Sirt1, Slc23a1, Slc7a6os, Sltm, Slx4ip, Snrnp48, Snrnp70, Spata6l, Srrm4, Srrt, Supt16, Syt14, Taf1, Taok1, Tasor, Tbce, Tex13b, Tmcc1, Triml1, Tsg101,
Tspyl2, Ttf1, Txlng, Ube4a, Ublcp1, Uimc1, Upf2, Upf3b, Usp16, Usp31, Usp49, Usp54, Vmn2r29, Vps50, Wdr13, Yod1, Ythdc1, Ythdc2, Ythdf3, Zc3h13, Zc3h7a, Zcchc4, Zcchc7, Zcrb1, Zdbf2,
Zfp1, Zfp1006, Zfp1009, Zfp109, Zfp148, Zfp157, Zfp273, Zfp280d, Zfp398, Zfp426, Zfp433, Zfp518a, Zfp62, Zfp626, Zfp677, Zfp69, Zfp738, Zfp740, Zfp932, Zfp942, Zfp959, Zmym1, Zmym5, Zscan29, Zzz3
